CPC006 CORL23 6H-vorinostat-10.0
Homo sapiens, Enrichr library LINCS L1000 Chem Pert

Set type: genes differentially expressed after treatment with a drug or compound
Resource: https://clue.io/

Up-regulated or higher (99):
- AGPAT4 (1-acylglycerol-3-phosphate O-acyltransferase 4)
- AGTR1 (angiotensin II receptor type 1)
- AK2 (adenylate kinase 2)
- AKR1C2 (aldo-keto reductase family 1 member C2)
- ALAS1 (5'-aminolevulinate synthase 1)
- ALOX5AP (arachidonate 5-lipoxygenase activating protein)
- ANGPTL4 (angiopoietin like 4)
- ANKRA2 (ankyrin repeat family A member 2)
- APBB2 (amyloid beta precursor protein binding family B member 2)
- APOE (apolipoprotein E)
- ARID1A (AT-rich interaction domain 1A)
- ARMCX6 (armadillo repeat containing X-linked 6)
- ASRGL1 (asparaginase and isoaspartyl peptidase 1)
- ATP6V0A1 (ATPase H+ transporting V0 subunit a1)
- AVP (arginine vasopressin)
- BBIP1 (BBSome interacting protein 1)
- BMP15 (bone morphogenetic protein 15)
- C6orf62 (chromosome 6 open reading frame 62)
- CALM1 (calmodulin 1)
- CCNA1 (cyclin A1)
- CCNA2 (cyclin A2)
- CD164 (CD164 molecule)
- CD44 (CD44 molecule (IN blood group))
- CDC20 (cell division cycle 20)
- CDC27 (cell division cycle 27)
- CEACAM1 (CEA cell adhesion molecule 1)
- CEACAM3 (CEA cell adhesion molecule 3)
- CEP85 (centrosomal protein 85)
- CHN1 (chimerin 1)
- COPS7B (COP9 signalosome subunit 7B)
- CREG1 (cellular repressor of E1A stimulated genes 1)
- CXXC1 (CXXC finger protein 1)
- CYP2E1 (cytochrome P450 family 2 subfamily E member 1)
- DCAF11 (DDB1 and CUL4 associated factor 11)
- DGCR8 (DGCR8 microprocessor complex subunit)
- DHRS12 (dehydrogenase/reductase 12)
- DLK2 (delta like non-canonical Notch ligand 2)
- DPT (dermatopontin)
- DR1 (down-regulator of transcription 1)
- DRD1 (dopamine receptor D1)
- DTX2P1-UPK3BP1-PMS2P11 (DTX2P1-UPK3BP1-PMS2P11 readthrough, transcribed pseudogene)
- ELK1 (ETS transcription factor ELK1)
- F7 (coagulation factor VII)
- FBL (fibrillarin rRNA 2'-O-methyltransferase)
- FBXO24 (F-box protein 24)
- GABRA6 (gamma-aminobutyric acid type A receptor subunit alpha6)
- GALK2 (galactokinase 2)
- GAPDH (glyceraldehyde-3-phosphate dehydrogenase)
- GATA3 (GATA binding protein 3)
- GHR (growth hormone receptor)
- GK (glycerol kinase)
- GNAI3 (G protein subunit alpha i3)
- GNAQ (G protein subunit alpha q)
- GP9 (glycoprotein IX platelet)
- GRM1 (glutamate metabotropic receptor 1)
- GUCY2F (guanylate cyclase 2F, retinal)
- GYPA (glycophorin A (MNS blood group))
- H2AX (H2A.X variant histone)
- HERC6 (HECT and RLD domain containing E3 ubiquitin protein ligase family member 6)
- HLA-C (major histocompatibility complex, class I, C)
- HRH1 (histamine receptor H1)
- HSP90AA1 (heat shock protein 90 alpha family class A member 1)
- HSPH1 (heat shock protein family H (Hsp110) member 1)
- ICAM3 (intercellular adhesion molecule 3)
- IGFBP1 (insulin like growth factor binding protein 1)
- IGFBP2 (insulin like growth factor binding protein 2)
- ISOC1 (isochorismatase domain containing 1)
- ITGB4 (integrin subunit beta 4)
- ITIH4 (inter-alpha-trypsin inhibitor heavy chain 4)
- KIF18B (kinesin family member 18B)
- KIR3DL1 (killer cell immunoglobulin like receptor, three Ig domains and long cytoplasmic tail 1)
- LSM14A (LSM14A mRNA processing body assembly factor)
- MAP3K4 (mitogen-activated protein kinase kinase kinase 4)
- MCOLN1 (mucolipin TRP cation channel 1)
- MELK (maternal embryonic leucine zipper kinase)
- MRPL33 (mitochondrial ribosomal protein L33)
- NOP14-AS1 (NOP14 antisense RNA 1)
- NPAS2 (neuronal PAS domain protein 2)
- NRF1 (nuclear respiratory factor 1)
- NSUN6 (NOP2/Sun RNA methyltransferase 6)
- PACSIN3 (protein kinase C and casein kinase substrate in neurons 3)
- PDIA6 (protein disulfide isomerase family A member 6)
- PLS1 (plastin 1)
- PPP2R3C (protein phosphatase 2 regulatory subunit B''gamma)
- PRDM16 (PR/SET domain 16)
- PROS1 (protein S)
- PTK2B (protein tyrosine kinase 2 beta)
- RAB31 (RAB31, member RAS oncogene family)
- RETREG2 (reticulophagy regulator family member 2)
- RIPOR1 (RHO family interacting cell polarization regulator 1)
- SDHAF3 (succinate dehydrogenase complex assembly factor 3)
- SPP1 (secreted phosphoprotein 1)
- STK10 (serine/threonine kinase 10)
- TIPARP (TCDD inducible poly(ADP-ribose) polymerase)
- USP22 (ubiquitin specific peptidase 22)
- VCAM1 (vascular cell adhesion molecule 1)
- ZFP36 (ZFP36 zinc finger CCCH-type)
- ZNF586 (zinc finger protein 586)
- ZWINT (ZW10 interacting kinetochore protein)

Down-regulated or lower (105):
AASS, ACSBG1, ACTN4, ADAM11, ADH5, ADSL, AKAP13, AKR7A3, AKTIP, ALX3, AP1M2, ARHGAP33, ARHGEF12, ARIH2, ARPC2, ASB9, ASGR1, AZGP1P1, BAIAP3, BBIP1, BBS4, BHLHE40, CAD, CAPZB, CASP1,
CAST, CCND1, CEP104, CEP76, CLCNKB, CLN3, CPNE6, CSRP1, CYFIP2, DCTN1, DMAC2L, DNAI2, DPF2, EIF4A1, EIF5A, FAM149B1, FAT1, FBXO11, FBXW10B, FMO4, FTSJ1, GABBR2, GALNT7, GAS2, GNB1,
GPR137, HBB, HDGFL3, HEBP1, IFNA14, IFNA2, ITPR1, KARS1, KATNA1, KCNF1, KCNK5, KNG1, KRT4, L1CAM, LPGAT1, MAP4K5, MOG, MVB12B, MYO1F, NIPSNAP1, NPAS2, NRIP3, NRP2, P2RY13, PCM1,
PNMA2, POLR1HASP, PPP1R16B, PRR5, RFX5, RUVBL1, SGF29, SH3BP5, SLC35A1, SLF2, SNHG20, SYK, TCERG1, TLE1, TMCO1, TRPM3, TUBB6, ZNF783, ZNF79, ZNF839, ZNF84, ZNF93, ZNHIT1, ZNHIT2, ZNHIT3,
ZNHIT6, ZNRF4, ZP2, ZPBP, ZRSR2
